Gene set: CPC015 HT29 6H-terfenadine-10.0
Species: Homo sapiens
Database: Enrichr library LINCS L1000 Chem Pert
Set type: genes differentially expressed after treatment with a drug or compound
Resource: https://clue.io/

Up-regulated or higher (81):
ABL1 ADA ADH5 AP2S1 APOE APOOL ARHGAP11A ARHGAP28 ARHGEF3 ASB4 ASRGL1 BATF BTBD2 C11ORF48 C2CD5 C5 CA12 CA14 CACYBP CBFA2T2 CCL18 CCL25 CDH3 CDHR1 CDK2
CEP76 CFAP45 CHRDL1 CIZ1 CLCN7 CLPX CLTA CPA4 CR2 CRISP1 DCAF10 DLGAP1 DLGAP4 DNAJC9 DNMT3L DSG2 EIF1AX ELAVL2 EP400 EPOR EPPK1 ERLIN1 EZH1 FAM53C FBXL6
FOXI1 FRZB GNB5 GPR12 GRID2 GYS1 HBS1L HEY1 HLF HOMER2 INF2 ITPR1 JPT2 JUN MAIP1 MNAT1 MTHFD2 NALF2 NAXD NOTCH1 PLXDC1 PPP1R14B SLC27A3 SMC1A SNCA
SORBS3 SRC STX1A TAPBPL TRIM13 VAT1

Down-regulated or lower (28):
ACKR4, ADCK2, ANGPTL4, APLNR, ARHGAP35, ATP2B1, ATP6V0A2, AURKA, B3GNT3, BAD, BCAR3, BRD3OS, CACNA1I, CCDC81, EED, EN1, FAM8A1, GABBR1, LMX1B, LPGAT1, MTCL1, NPM1, PAK6, PLCB3, UBE2L6,
ZNF821, ZNF83, ZNF91
